Organism: Rattus norvegicus
Source: Enrichr library TG GATES 2020
Set type: genes differentially expressed in rat or human cells and tissues after a compound
Resource: https://toxico.nibiohn.go.jp/english/

Genes (1745):
Itpr1, Ep400, Ube2i-ps4, Elac2, Pdxkl1, Sult2a6, Pex11a, Lrp5, Ubr3, Cryab, Lrrc8d, Hdhd2, Slc35b4, Fgl1, Mrm2, Mrps18c, Alg13, Mpeg1, Etfdh, Slc60a2a, Csnk1e, Rrp15, Tmem97, Tff3, Usp10,
Tdo2, Agxt2, Gpr146, Npdc1, Tti2, LOC102546784, Hnrnpa1, Adgrg2, Pcbp3, Ms4a6a, Casp8, Lactb, Slc25a28, Nudt14, Snrpa1, Pcm1, Cdk12, Trhde, Slc25a32, Col1a1, Hsdl2, Aldoa, Mal2, Spidr, Homer1,
Hmgn2, Mlh3, Pla1a, Lrpap1, Amigo2, Mad2l1, Nhej1, Rnaseh2b, Lgals3, Akr7a3, St8sia3, Ppp2ca, Atp13a5, Aqp8, Ipo11, Clcn5, Cinp, Fbxl20, Myrf, Nolc1, Pabpn1, Rab30, Flvcr2, Slc29a1, Sec11c,
Tor3a, Pten, Plekhh1, Comtd1, Gstm7, Pusl1, Xab2, Kat2b, Syngr1, Bmf, Coq10a, Kctd2, Uroc1, Gna12, Eeig2, Acyp1, Lipc, Trim25, Slc5a3, Nfil3, Lsm1, Frat2, Sf3b3, Psmb9, Prlr,
Wdr26, Vamp7, Gpr137b, Sqor, Ctr9, Bcap29, Lgals9, ZNF182, Anks4b, Prodh2, Aamdc, Mrpl44, Alkbh1, Filip1l, Wipi1, Mterf2, Nme4, ZFP750, Map2k2, Il10rb, Gpr155, Gnl2, Mrpl34, Gart, Gca,
Bfar, Rtn4rl1, Mapk9, Nufip1, Pgls, Lypla1, Vps37a, Slc45a4, Slc25a10, Igip, Sall1, Cyb5r3, Pmvk, Ndc1, NAIP3, Gstz1, Ccdc71, Prpsap1, Eif4ebp1, Prpf38a, Hsdl1, Etfb, Dock11, LOC100909729, Ccne2,
Vps26a, Ptges2, Qprt, Timm10b, Riox2, Spc24, Rab11fip5, Pias3, Npas2, Kiaa1191, LOC100912449, Phkb, Dolk, Tdrd3, Amn1, Cela1, Prdx6-ps2, Trit1, Polr2a, Mbnl2, Lynx1, Fads3, Pklr, Wdr12, LOC102547700,
Mx2, Spryd4, Thyn1, Sclt1, Panx1, Nherf1, Rab3ip, Agpat3, Ctf1, Olfml1, Fsaf1, Itga7, Atp1a1, Prss8, Tardbp, Rgs3, Nmi, Slc25a48, LOC102546432, Mrpl21, Atrn, Coa3, Bmp8a, Col8a1, Cd276,
Casp8ap2, U2af1, Slc6a6, Agtr1a, Ugt2a1, Abca1, Cyp4a8, Polr2e, Sardh, Zbtb45, Tmem17, Gatb, Adhfe1, Mylk, Ddx46, Nmd3, Snrpb2, Cdadc1, Aqp7, APOO-PS, Znrf2, Mapre3, Otud4, Hpf1, Akip1,
LOC100912143, Inhca, H1f0, Heatr4, Foxa1, Zdhhc14, Fdps, Rin3, Dhfr, GM14744, Slc4a1, Fbxl5, Chpt1, Slc6a8, Ddah1, Srrd, Med28, Rnf144b, Sesn1, Ugt2b7, Atp2a2, Gstm3, Srd5a1, C2cd2l, Reep5,
Itgb3bp, Mtus1, LOC100911506, Khk, Scly, Trim5, Zdhhc23, Foxp1, Gpx1, Ndufv3, Xbp1, Dact2, Lpl, Ssr3, Dnaaf9, Stard10, Cnbd2, Stim2, Ssb, Pnpt1, Hacd1, Clip2, Srsf9, Pigs, Mcm7,
Rhoc, Hmgn3, LOC102549203, Xk, Gphra, Otc, Hao2, Tatdn2, Slc3a1, Il1a, Txlng, Cptp, Wdpcp, Tmem11, Rars1, Exosc8, Gnl3, Rnf151, Pf4, Dguok, Eef1e1, Pink1, Egr1, Fn3k, Zfp532,
Trpm4, Uros, Pyroxd2, Ccdc66, Efna1, Oplah, Slc17a2, Rps6kb1, Ddit3, Nabp1, Tinf2, Ecsit, Twsg1, Aldh7a1, Gtf2h1, Sec63, Fdft1, Rdh10, Gclm, Rdh7, Col6a3, Bscl2, Mkks, Stat3, Stx18,
Mrps34, Casp4, Ctdsp1, Srsf6, Eif1a, Phf7, Ptprs, Cdkn1b, Irgq, LOC102554398, Psmg4, Csnk2a2, Noc2l, Slc61a1, Timm8b, Ugt2b34l1, Cxhxorf38, Acsm2, Serpina4, Arpp19, Ddc, Top1mt, Slc22a1, Cyp2f4, Tcerg1,
Prmt2, Cep68, Yeats2, Nim1k, Mtx1, Ggact, Mthfd1, Enpp3, Fyco1, Naprt, Myadm, Jrk, Praf2, Pm20d2, Cyfip2, Hgfac, Slc39a8, Fam3a, Plxna2, Cd63, Pdp2, Cep15, Zftraf1, Htatip2, Pstk,
Rhof, Smarce1, Sympk, Atf5, Dusp22, Epn2, Avpr1a, Ppif, Ndufaf7, Tpm3, Wdr75, N4bp1, Ca5b, Pradc1, Kti12, Gid4, Tctn1, Cyp26b1, Rsad2, Cul2, Ddx39b, Tox4, Glrx2, Mat2a, Ier5,
Cd99, Mrps30, Hddc3, Omd, Rps6ka5, Creld2, Hyou1, Masp2, Sigirr, Plpp3, Tmed3, Lcat, Acaca, Dcaf17, Ptprf, Abhd5, Nbn, Gatad1, Tspo, Slc27a2, Parp12, Rgl2, Clcn6, Becn1, Apobec1,
Acsm1, Hykk, Xkr8, Sez6, Usp6nl, Sirt2, Slc38a3, Prr14l, Llph, Cyb561, Por, Acp3, Fam110a, Mbnl3, Cmtm8, Lig3, RT1-CE5, Borcs7, Inpp5k, Acsl3, LOC102550606, Arfgap1, Tyk2, Myo5b, Mrpl57,
Tmem106b, Zcchc24, Polr1b, Rpa2, Psme4, Pheta1, Armc9, C8h11orf52, Slc16a13, Lyz2, Bphl, Arfip1, Snrnp48, Tmem51, Fgfr3, Rpf2, Gsta1, Ptprd, Timm17a, Ppp1r26, Ergic1, Lgals3bp, Oxld1, Dusp7, Abcg2, Pde12,
LOC500013, Tmem177, Ola1, Mettl14, Ddx21, RGD1559600, Vegfb, Krt19, Ca5a, Vcf2, Mbp, Ruvbl1, Clca2, Mpst, Wdr55, ZFP114, Akap11, Saysd1, Stk38, Afmid, Id1, Pdzd8, Psmg2, Lrpprc, Vamp4,
Polg2, Ccdc91, Avpi1, Cnksr3, Hps4, Stard4, Tomm20, Rnd3, Awat1, Esyt2, Irak1, Ccdc86, Ugt2b34, Hebp2, Timm10, Zfp202, Cabp1, Gnat1, Mbl1, Vdac2, LOC100912202, Adgre5, Alas1, Abitram, Tmpo,
Atp8a1, Tmem126b, Sowahc, Ruvbl2, Echdc3, Ube2k, Ccdc51, Gbp7, LOC102557498, Trub1, Rtn4, Lama3, Slc31a2, LOC102554796, Pter, Cars2, TMEM170, Nxt1, Tap2, Wfdc3, Usp19, Golt1a, Rrs1, Cwc22, Pmepa1,
Mrto4, Ocel1, Pdk4, Rgp1, Nrtn, Mtpap, Ogfrl1, Smtnl2, Large1, Nostrin, Uspl1, Plpp7, Ulk2, Nup205, Klrg1, Mrpl48, Ica1, Daxx, Inhbe, Rad51b, Kynu, Unc119, Bhlha15, LOC100912002, Umps,
Stard3nl, Raph1, C1S1, Pmm1, Pip4p2, Mettl17, Hsd17b6, Hdgfl3, Prkag2, Wdr3, Zdhhc13, Ccdc28b, Lipa, Ago1, Spats2l, Ccng2, Fam32a, Pdcd11, LOC102554481, Smc6, Pbx2, Smarcad1, Tram1, Ift140, Ikbkb,
Mapk1, C1h19orf12, Bptf, Bop1, Caprin2, Hsd11b2, Riox1, Tpgs1, Abcc8, Cyp2t1, Acad11, Dgcr8, Fam120b, Sult1b1, Sqle, Arl6, Dyrk2, Anxa4, Rnase4, Nprl3, Aspdh, Nherf2, Thg1l, Shf, Pmpcb,
Qtman, Eef1akmt2, Rusc2, Baz1a, Tbc1d15, Ddx31, Cth, Cyp27a1, Tufm, Cpap, Fam3c, Tmem143, Mov10, Ints6l, Eva1a, Minpp1, LOC100366216, Tet2, Tstd3, Nubpl, Gabbr1, Gckr, Pcdh18, Ube2l6, Mrpl12,
Mzt2, Iqsec1, Me3, NUDT10, Il1rl1, Wwc3, Ca8, Aen, Sft2d2, Smad2, Slc19a2, Slc25a12, Rwdd3, Stab1, Tspan3, Syne2, N4bp2l1, Hsd17b7, Dhdds, Hexim1, Rdh5, Cbx1, Isyna1, Eif2b2, Srrm2,
Rgs16, Tsr1, Dtd2, Sema4a, Eef1akmt1, Fads1, Coil, Hspb6, Atp5if1, Mrps27, Fkbp9, A26C2, Anxa7, Ndufaf4, Pik3c2g, St3gal6, Ifitm3, Commd2, Zkscan1, Elp6, Spring1, Samd9l2, Lcmt1, Mapk8ip1, Sdr39u1,
Trim33, Zfand3, Adipor2, Mrpl46, Acot13, Stat1, Dynlt3, Cnpl, Sgk1, Kmo, Lrp2, Slc13a5, Unc13d, Tmem82, Cyp1a2, Ftcd, Rasal3, LOC684841, Sestd1, Nap1l1, Carhsp1, Nif3l1, S1pr1, Slc68a1, Acsf2,
Ppp2r2d, Btg2, Apoa1, Ssx2ip, Srsf1, Xpa, Nupr1, Mocs1, Ndst2, Cdo1, Afp, Tmem260, Heatr1, Cadps2, Prkce, Trmt10c, Dab1, Fdx2, Pop1, Sik3, Cutc, Aldh2, Mcts2, Wdfy1, Timm9,
Mcm4, Gcc2, Fpgs, Tex10, Setdb1, Zfp622, Pomgnt2, Rrp8, Neu2, Sel1l, F8, Agmo, Ephb6, Smpdl3b, Igsf6, Gatm, Gys2, Rngtt, Ptrh2, Pcif1, Trim47, Bmp2k, Ubap1, Appl1, Igfals,
Herc6, Inpp1, Htr3b, Sugct, Phax, Hnrnpu, Cyp4v3, Tmem86a, Ccar1, Acot9, Lrtm2, Slain2, Plxnb1, Mrpl49, Ttc38, Cyp2j4, Rassf6, Bmp4, Gtf2f1, Mmut, Mocos, Fahd1, Glt1d1, Tmem69, Acy3,
4933427D14Rikl, Krr1, Hlcs, Slc35b1, Mcrip2, LOC102548944, Gypc, Tlcd4, Hmgcs1, Pold3, As3mt, Wwox, Erp44, Klkb1, Iars2, Ccdc174, Ifi44, Dcph1, Ppp3ca, Serpina11, H2al2l, Apex1, Antkmt, Ptrhd1, Blvra,
Wsb1, Pak1ip1, Trip12, Ppp3cb, Slc39a3, Obp3, Aco1, Abtb3, Rrp1b, Ripply1, Zbtb38, Hgd, Tle5, Riok2, Hint3, Leng1, Cfhr4, Il7r, Opn3, Ndufa11, Ube3a, Stbd1, Proser2, Tma16, Fadd,
Epcam, Gamt, Ptpn3, Chd1l, Ankhd1, Rhobtb1, Purb, Apoc2, Vxn, Ganc, Adh1c, Smpdl3a, C1h19orf33, C2cd2, Ppat, Ppm1b, Usp18, CCL27A, Gab1, Tfr2, Smco4, Sdad1, Nopchap1, Alg14, Jade1,
Tom1l2, Kank1, Spa17, Bhmt2, Tlr1, Oaf, Dbndd2, Mtmr7, Eea1, Yars2, Ddx39a, Thumpd1, Osbpl11, Slc41a2, Prpf3, Rbpms, Ppcs, Slc66a3, DYNLT1A, Abhd10, Nr1i3, Slc22a17, Lysmd4, Mterf4, Ero1b,
Pex7, Eri2, Ubtd2, Osgep, Rbm48, Tmem79, Nfat5, Srfbp1, COX20B, Fsd1l, Eprs1, Man2c1, Ccnd1, Dstl1, Bysl, Itih1, Ermp1, Uba7, Pla2g12a, R3hdm2, Isg15, Accs, Atrnl1, Hdhd3, Fbxw17,
Arsa, Sri, Pithd1, Timm8a1, Fam117b, Wdr53, Adh4, Wtap, Ppara, Cidea, Nus1, A1bg, Mrps25, Rmdn2, Dhodh, Ipo4, Adam8, Nipal2, Nek6, Polb, Acad8, Aebp2, Tex264, Mesd, Kgd4,
Nme2, Spin2b, Slc11a2, LOC100912093, Angptl2, Med7, Tab3, Cxcl11, Recql5, Pctp, Neu3, Gpm6a, Mtrf1l, Nup43, Arhgap5, Slc2a5, Sh3rf1, Dnajc18, Alcam, Snx14, C1h11orf24, Znhit6, Rdm1, Mrpl40, Stab2,
Nek3, Rt1-ec2, Thnsl2, Ccni, Sik2, Cyp4a1, Vps52, Cxcl13, Slc22a18, Abhd1, Per2, Dpt, Cse1l, Il1rap, Psmb8, Slc25a23, Vnn1, Pdcl3, LOC100911030, Nsun4, Ppt2, RT1-S3, Maged2, Prelid3b, Aspg,
Bloc1s6, Abcg5, Dpys, Immp1l, Tnfsf13, Hspa4, Prr5, Fgf21, Cct8, Alg9, Mvd, Vegfa, Luc7l1, Tcn2, Bdh1, Nol8, Irf7, Dynll2, Atg13, Zmym1, Smim1, H1f6, Tmem205, Gria3, Gpr19,
Smoc1, Frrs1, Epb41, Naa20, Sfxn1, Prxl2b, Cyp20a1, Dmac2l, Smpd1, Trim65, Dpyd, Bnip1, Pdzph1, Bud23, Igf2bp3, Hexb, Fkbp11, Fmo1, Pkp2, Pls3, Ciroz, Idi1, Dpcd, Ttc27, Plbd1,
Nol6, B3galt4, Ahsp, Tmem184c, Pik3ap1, Klhl7, Arrdc4, Extl1, Ldlr, Prkaa1, Lyplal1, Abcb1a, Slc22a7, Slc3a2, Pnpla3, Polr1a, RT1-Ba, Decr2, Rcan2, Amt, Thap12, Pcp4l1, Lrrc59, Srsf10, RT1-Da,
Slc33a1, Rnf141, Mrpl16, Stau2, Sesn3, Tmem106a, Inhbc, Cryl1, Tfb1m, Ddx28, Mxd4, Elovl5, Lmo7, Akr1c19, Dcun1d4, Cc2d1a, Gpx2, LOC102548199, IGF1SL2, Asrgl1, Nol12, Ca14, Usp36, C8a, Mnd1,
Kifc3, Bnip3, Usp54, Mrps14, Dcp1b, Afg2a, Nfatc1, Slco2b1, Tie1, Qrsl1, INF2Q, Ppia, Tmem50b, Cep57l1, Wdr43, Socs2, Fam220a, Gstt1, Sptan1, Pccb, Dera, LOC102546766, Ppm1h, Polr3g, Slc35d2,
Ankrd46, Ndufaf1, Csrp1, Zfp292, Iffo1, Serpina5, Actr1b, Ltv1, Nop56, Aldh1a1, Vti1a, Rnmt, Cenpl, Ctps2, Fxyd1, Ccny, Gatad2a, Galm, Elapor1, St6gal1, Dym, Pak1, Rtel1, Son, Lrrc29,
Prkra, Arl4a, Cggbp1, Abcc3, Ggt1, Akr1c1, Tatdn3, Actg1, GM13377, Miox, Agxt, Ppan, Serpinf2, Id4, Ptgr2, Scd, Phf20, Itih4, Mrps2, Nup62, Ehbp1, Fdxacb1, Gchfr, Hibch, Cdh17,
LOC100910237, Mrps15, Rbm5, Ppdpf, Krtcap3, Tmprss2, Aldh18a1, Nifk, Enpp2, Acadsb, Tefm, Ggh, Cib2, Ppp1r3b, Ostn, Atp6v0a2, Slc27a5, Acot7, Pxmp2, Cyp17a1, Cyp51, Fstl1, Retreg1, Abat, Il33,
Ppox, Lamp2, Tmbim7, Zpr1, Spink1, Alg12, Pus1, Dus4l, Tmem234, Ak4, Esyt1, Oasl2, Srd5a3, Nop16, Enc1, Taf4b, Atp6v0e1, Fbxo34, Zfp84, Pts, Utp18, Akap8l, Gemin5, Mrpl53, Slc35a5,
Klf12, Hyi, Acot4, Slc26a1, Usp12, Rere, Grk5, Vwa1, Tfcp2l1, Map7d1, LOC102547242, Baat, Slc25a51l1, Eps15l1, Slco2a1, Fam107b, Dph5, Gmcl1, Prss32, Cmss1, Tkfc, Hagh, Ano7, Tut1, Gemin7,
Shpk, Prkcz, Gnpat, Trib3, C1qbp, Pfkl, Ormdl3, Sat2, Ano9, Nsun2, Ubr2, Hdac6, Polr1f, Mafg, Ifrd1, Cipc, Gnptg, Neurl2, Dnase2b, Osgin1, Psph, Ptprk, Uqcc5, Pclaf, Ca1,
Ift46, Prps1, Tti1, Cdca7, Pgm2l1, Chmp4c, Rpp21, Rcbtb2, Sh3yl1, Dpy19l3, Tspan8, Pgp, Csgalnact2, Hectd4, Arap2, GM50478, Alg11, Cyp2a2, Ssu72, Tmem219, Tsen2, Usp46, Prodh1, Cbfa2t3, Oxsm,
Krt18, Plpp6, Ifi44l, Tom1l1, Rpa1, Dock9, Nqo1, Cpsf6, LOC100911553, Cct6a, Pop7, Laptm4b, Plscr1, Dus1l, Spmip11, Immt, Acbd4, Cirbp, Nlrx1, Mavs, Tyms, Ascc3, Fah, Phlda3, Thrb,
Tars1, Rab22a, Slc10a1, Pmp22, Xpnpep2, Oas1a, Klhl26, Slc9d1, Itga6, Srek1, Phlda2, Nop58, Fbp1, Mpg, Mrm3, Pdss2, Slc17a4, Zfp846, Zbtb47, Tcta, Xrcc6, Tcf20, Mrpl50, Vcpip1, C12h12orf43,
Ogfr, Nrg1, Atp2b2, Ca3, Pkdcc, Mau2, Aurkaip1, Crlf2, Parp9, Fzd5, Trim37, Scaf8, Adsl, Prkaca, Rbp2, Faf2, Ddx19b, Med31, Rida, Cyp39a1, Rab40b, Slc22a4, Hccs, Acox2, Serpina6,
Cyp1a1, Sdsl, Hdc, Fabp5, Cyria, Prkacb, Abi2, Ddx54, Rangrf, Lhpp, Btbd2, Daam1, Cdt1, Slc20a1, Parl, Lman2l, Slc6a13, Ccdc107, Mvk, Serpina7, Gbe1, Cks1b, Nop2, Ubtd1, Ociad2,
C5h1orf50, Mrps18b, Lgsn, Mmaa, Pnn, Vwa8, Fmo3, Tomm70, Ldhd, Nhlrc2, Cyp3a18, Tmem100, H4cl1, Mphosph10, Urb2, Trim2, Fgr, LOC102555644, Snx27, Cxcl12, Lrsam1, Slc35f6, Slc22a8, Qtrt1, Gstp3,
Mrpl43, Otub2, Ca2, Arsk, Scn1b, Sds, Slc39a10, Aldh1a7, Trappc6b, Fads2, Bkgd, Vhl, Tsc22d1, Uqcc1, Tmem63a, Ufsp2, Hgsnat, Mims1, Pno1, Atp1b1, Arhgap35, Aldh1b1, Pabpc1l2a, Pfdn2, Nfx1,
Nectin3, Acsl5, Aldh6a1, Tbrg4, Gnai3, Pdgfrb, Ezr, Plin2, Carmil1, Lsm4, Rbm4b, Ggps1, Dusp1, Mrps12, Sec22a, Msmo1, Tusc3, Vps45, Acss2, Smarca4, Kank2, Ccdc68, Pcsk5, Pdrg1, Dclre1a,
Pih1d1, Rusf1, Cbr4, Mthfr, Mettl16, Lgals1, TCPM1, Use1, Mybbp1a, Pa2g4, Slc25a24, Ddx52, Trmt61a, Map7, Tial1, Dag1, Adora2b, Rnf213, LOC102551211, L3hypdh, Msrb3, Zfp267, Dcaf6, Hdlbp, Exosc10,
Slc23a2, Banf1, H6pd, Letm1, Dgka, Hebp1, Ebag9, Pdk1, Ptov1, Gemin4, Sdf2l1, Sdc1, Virma, Nucleolin, Slc13a3, Josd2, Lmf1, Trmt6, Dst, Antxr2, Lix1l, Mrpl47, Myo1b, Zfpm1, Fgf1,
Enpp4, Nnt, Ino80e, Fktn, LOC102555690, Cyb561d2, Gsta3, Nudt12, Leng8, Myo1d, Xpnpep3, Gcdh, Grpel1, LOC102548374, Gjb2, Bloc1s2, Cyp2d4, Them7, Nox4, Cd74, Vangl1, LOC100912167, Ddx18, Mtx2, Rbm34,
Agtrap, Dennd2d, Mospd3, Rtn4rl2, LOC100912031, Mppe1, Man2b1, Afg2b, Slc25a13, Adss1, Il1rn, Ctps1, Asah2, Cyp2d3, Pef1, Urad, Ntmt1, Dnajc30, Ndufa6, Ltbp4, Cyp2j3, Vcl, Smtn, Pcsk6, Mrpl19,
Polg, Fasn, Dhrs7, Sox18, Rilpl1, Rdh14, Pgam5, LOC100365089, Mapkapk3, Pck2, Prss36, Igfbp2, Tbl3, Chd9, PRSS43, Snapc1, Ivns1abp, H2BC7, Osgepl1, Zc3h15, Krt87, Apoa4, Bacc1, Acat2, Slc2a9,
Armcx3, Dhrs1, Apon, Smpd3, Fastkd2, C8h11orf71, Mrpl41, Rabep1, Chchd6, Fzd4, Abcc6, Lamc2, Polr1e, Mecom, Rasd1, Mtap, Utp20, Hint2, Cars1, Clec16a, Sgcb, Zfyve26, Slc17a5, Crat, Hnrnpl,
Cyp2a1, Macrod1, Glrx3, GM44505, Thop1, Odc1, Abcg8, Stac3, Gprc5c, Bag2, Gar1, Gpn2, Lyrm1, Dcakd, Lcn2, Asns, Elovl2, Invs, Slc44a1, Cemip, Nr3c1, Fbxo44, Iws1, Cyp3a9, Klf11,
Gpatch4, Snx10, Gfra3, Tapbp, Crebl2, P2ry2, Tmem140, Ptgr3, Rbmxl1, Lysmd2, LOC102553883, Rb1, Ajuba, Ppl, Ankrd33b, Ift74, Msi2, Pigy, Mrpl38, Ifit3, Tomm6, Scyl3, Ly6e, Aldh1l2, Nedd8, Cdk8,
Tmem131, Prxl2a, Mtmr14, Slc16a6, Pxdc1, Zbed3, Slc44a4, Tasor2, Acsm3, Eppk1, Mdm2, Eif4g3, Sgsm3, Dlgap4, Gstt3, Smim19, Wwtr1, Acad10, Tpcn1, Pygl, Cbll1, Slc17a1, Ppp6r2, Orai3, Dnajc2,
Jmjd6, Zfp354a, Med9, Tle2, Pdlim1, Atp6v1d, Acot3, Ninj2, Adss2, Srxn1, Higd1a, Tomm5, Phf6, Atad3a, Wdr46, Rnls, Irs3, Gtpbp4, Noa1, Ahsa1, Rgmb, Krt23, Xpo4, Il7, Neurl3,
Tead1, Msh3, Pnpla7, Vegfc, Prep, Itgb5, Abhd15, Tmem163, Fam89a, Ppig, Zfp955a, Coq3, Gulo, Emc6, Smim22, Slc35a3, Snrnp70, Sybu

Gene set: 28d ET
